# HERC5

Organism: Homo sapiens
Source: Enrichr library LINCS L1000 CRISPR KO Consensus Sigs
Set type: genes differentially expressed after knockdown, knockout, mutation or overexpression of the named gene
Resource: https://maayanlab.cloud/sigcom-lincs/#/Download

Up-regulated or higher (244):
SMAD6, G0S2, RGS13, PDZD2, MMP2, ANXA4, SLIT3, PCOLCE2, TUBB2B, CTSK, MFAP4, ALDOB, STMN2, NFASC, ABCC3, ITPK1, NRP1, TUFT1, RGS5, AKR1C2, STXBP6, SST, MUC13, BCAM, OGN,
UBE2D1, REC8, NEFH, PTN, DDR2, JPT1, GPX2, NINL, BAD, CIDEC, HNMT, RUBCN, DOK5, ELN, CHN1, ANKRD11, SYNM, FLG, ALDH1A2, DPYD, EGR2, IGSF3, AKR1C3, LGR4, BRD4,
CHGA, FKBP9, FXYD2, ACSL4, KANK2, PTGER4, LAPTM4B, IFI27, FBXL12, HEPH, PIK3C2B, MEIS2, ROBO1, EML1, RCAN2, SLAMF1, SPINK1, SGCD, CPE, COLEC12, HIC2, TUBB2A, REG3A, PTP4A3, ITM2A,
RBM47, CLCA1, PLIN2, INAVA, FEZ1, HPGD, AKR1B1, FUT8, SYNGR3, ANPEP, CTSA, CHRNA3, LGALS4, DPYSL2, REG1B, CLEC3B, ZNF217, GPR137B, ACOT7, FZD5, PNMA1, GATA6, SLIT2, FOXF2, CCND2,
TLR4, CFH, PDGFRA, CYP4B1, BHMT2, RHOBTB1, MDK, UCHL1, DAAM2, STON1, OLFML3, EGLN3, PLAAT3, XCL1, KLF4, FNBP1, CHFR, SMAP1, LSM5, POGLUT2, MATN2, REG1A, TSPAN4, RPS4Y1, CBS,
ADGRL2, TKTL1, TSPAN8, PLBD1, GSTM3, COL14A1, ADH1B, DKK2, NR2F1, LPCAT1, PBLD, FBXO21, INA, SGMS1, NCOA2, POSTN, ENPP2, GPR143, ANK2, LCE2B, IL1R1, APOB, AQP3, CRISPLD2, ACTA2,
PLCXD1, NSG1, SEMA3C, PPP1R3C, RGL1, MTMR11, GALC, DNAJB6, ZEB1, SYNPO, NDRG1, CYP1B1, NID1, SOAT1, CHGB, CYP26B1, SLC3A1, MGLL, GLS, TOX, AKR1B10, TULP3, BCOR, ARG2, SPRY1,
SPRED2, ADO, KRT2, PIR, UPP1, ISYNA1, FRZB, RRAGA, BMP2, ADGRG2, FZD2, LGALS3BP, PCSK5, VEGFA, AKR1C1, PPP1R16B, PFKFB3, AHNAK2, AOC1, PLXNB2, SSBP2, STC2, SEMA6A, GPX3, EPB41L3,
ARHGEF12, SF3B4, NTS, TYRP1, PHLDA1, CLTB, SUPV3L1, DEFA5, GPC3, TCF21, PLA1A, PLSCR3, RNASE1, SULT1C2, FBLN1, SNAP25, JAG1, HSPA2, GNG11, CRIM1, TAX1BP3, FST, MPDZ, IGFBP6, MAF,
EMP2, PDGFD, GYG2, IER5, NDNF, CALML3, CHAC1, SCG2, SPON2, HMGN3, LYPD1, CRYBG3, ZFP36L1, CPB1, ANXA5, MMD, CXCL14, VPS72, PLXNA1

Down-regulated or lower (244):
ABAT ACAA1 ACTB ACYP2 AK1 ALOX5AP ANKRD28 ANXA6 AP1S1 APMAP APOC1 AQP4 ARHGDIB ARL6IP5 ART3 ASCL1 ATP5MC2 AZU1 BAALC C3 CALR CAPN7 CASP2 CCL18 CCN2
CD14 CD163 CHI3L1 CHI3L2 CHPT1 CKS2 CLDN3 CLDN4 CLDN7 CLDN8 CLEC11A CLEC5A CNOT7 COBL CRK CSF3R CSGALNACT1 CST7 CTSB CTSS CXCL5 CXCL8 CYBA CYBB CYP1A2
CYP4F3 DLK1 DLST DNAJA3 DNAJC7 EEF2 EFNA1 EHF EIF2S3 EIF4B EIF5A ELANE ENTPD4 ERAP2 ERG ERGIC3 ESR1 ESRP1 ETNPPL F12 FABP7 FAM216A FKBP10 FKBP14 FMO3
FPR1 FUS GABRP GALNT7 GANAB GLUL GNAS GPX1 GREM1 GSTO1 GTF2H3 GTF2I HBB HCK HERPUD1 HIPK3 HP HS3ST1 HSD17B6 HSPB1 IFITM3 IGFBP2 INHBA IPO7 IRS2
ITGA6 ITGB3 KCNN4 KDM7A KHDRBS3 KRCC1 KRT15 KRT5 KRT6A KRT6B KRT7 LAPTM5 LECT2 LMAN1 LONP2 LRIG1 LRRC37A3 LTF LXN LY75 LYZ LZTFL1 MAP3K5 MAP7 MAPT
MARCO MBD2 METRN MGP MMP12 MMP7 MMP8 MMP9 MNDA MPO MRPS33 MS4A3 MSX1 MTUS1 MYB MYBPC1 MYL6B MYLIP NDFIP1 NDRG2 NFAT5 NNMT NPIPB3 NPM1 NR1D2
OPHN1 OXR1 PADI2 PAN2 PDAP1 PDE4B PILRB PLA2G7 PLAUR PMP2 PPP2R2A PRMT1 PROM1 PRPF19 PRR11 PRRG4 PRTN3 PSD3 PTBP3 RAD23B RARRES1 RETREG1 RFC5 RGCC RGS10
RHOB RMND1 RNASE2 RNFT1 RPL14 RXYLT1 S100A12 S100A8 S100A9 SAT1 SCAMP1 SCARB2 SCD5 SEL1L3 SELL SERPINA1 SERPINA3 SERPINB5 SFRP4 SH3YL1 SIGLEC15 SLC15A2 SLC1A1 SLC1A3 SLC25A37
SLC26A2 SLC27A5 SLC2A5 SLC38A2 SLC5A6 SLPI SOD2 SORBS2 SPARC SSR3 STAR TACSTD2 TCIM TEX2 TF TFF1 TGM2 TLE5 TLK2 TLR2 TMED9 TNFRSF10B TNFRSF12A TPD52L1 TRAPPC3
TRH TSC22D1 TSPAN13 TSPAN31 TXNIP TXNL1 UBXN7 UQCRH VAMP8 WDR7 XPO7 ZBTB18 ZDHHC6 ZKSCAN1 ZNF264 ZNF430 ZNF652 ZNF721 ZYX
